Gene list: CPC004 PC3 6H-vorinostat-10.0
Species: Homo sapiens
Database: Enrichr library LINCS L1000 Chem Pert
Set type: genes differentially expressed after treatment with a drug or compound
Resource: https://clue.io/

Up-regulated or higher (206):
ABR, ABRAXAS2, ACKR4, ACLY, ACOT9, ACTB, ADCK2, ADD3, ADH5, AHCYL2, AICDA, AKAP17A, AKAP8L, AKAP9, AKR1C2, AKR1C3, ALDH7A1, AMDHD2, ANGEL2, ANGPTL2, ANKRA2, AOX1, AP1S1, AP1S2, AP3B1,
APBB2, APMAP, APOC1, APOE, AQP4, ARHGAP28, ARHGEF18, ARID1A, ARL4C, ASIP, AURKB, BHMT2, BIN3, BMP15, BMP3, BNIP3, C10orf95, C1QA, C1QB, C6orf120, CA12, CA14, CA4, CA5BP1, CACNA1D,
CALCRL, CAPN9, CAPRIN1, CCDC144A, CCKBR, CCNA1, CCNA2, CCND1, CD1B, CD2BP2, CD33, CD3E, CD4, CD8B, CDC14B, CDKN1C, CDKN2A, CDS2, CEACAM3, CHRDL1, CHRNA9, CIB2, CLCN7, CLEC4A, COL18A1,
COL1A1, COPS7B, COPS8, COPZ2, CORO1A, CPNE6, CPOX, CREG1, CRH, CRISP1, CTNNA1, CYP2A6, CYP2A7, CYP2R1, DAPK1, DCHS2, DDX52, DGCR8, DHRS12, DHX38, DICER1, DIMT1, DKC1, DMTN, DNAH3,
DNMT3L, DOCK2, DR1, DRD1, DSG2, DST, DSTNP2, DTX2, DUSP1, DUSP22, ENPP1, EPS8L1, ERBB3, ETV5, EXOC7, EXOG, FBXL12, FBXO24, FBXO42, FCGR2C, FERMT2, FLNA, FN1, FOSL2, FUT1,
FZD4, FZD9, GADD45A, GBE1, GNAI2, GNAI3, GOLGA1, GRK6, GTF2E2, GTF2F1, H2AX, HCG4, HDAC6, HIC2, HLA-DRA, HOMER3, HOXB9, HTR5A, IFI44L, IFNW1, IL22RA1, ISOC1, ITPR2, ITSN1, JMJD7,
KANSL1L, KAZN, KIF18B, KIT, LAMA3, LHFPL6, MAP3K4, MLLT11, MPIG6B, MRPL33, MTERF3, MVP, MXI1, NAXD, NEUROG3, NFIB, NOL3, NOTCH1, NPTN, NPY, NRF1, NUDCD3, OGFRL1, PAGR1, PATJ,
PGM1, PLS1, POGLUT2, PPARG, PPIG, PPP2R5D, PRAMEF11, PROS1, PTK2B, PTMA, PTPRF, RASA1, RETREG2, REX1BD, STK10, STUM, TAF7L, TAF9B, TEDC2, TGM2, THAP12, TLN1, TMEM230, TMEM97, UBE2C,
VCAM1, VWA7, ZNF443, ZNF451, ZNF586, ZSCAN32

Down-regulated or lower (125):
- S100A13 (S100 calcium binding protein A13)
- ZC2HC1C (zinc finger C2HC-type containing 1C)
- FCAR (Fc alpha receptor)
- GABRP (gamma-aminobutyric acid type A receptor subunit pi)
- PTPRK (protein tyrosine phosphatase receptor type K)
- HLA-DMA (major histocompatibility complex, class II, DM alpha)
- FHL2 (four and a half LIM domains 2)
- HFE (homeostatic iron regulator)
- DAXX (death domain associated protein)
- BMP6 (bone morphogenetic protein 6)
- EIF4A1 (eukaryotic translation initiation factor 4A1)
- DNAJC4 (DnaJ heat shock protein family (Hsp40) member C4)
- GABRR2 (gamma-aminobutyric acid type A receptor subunit rho2)
- CYP2A7P1 (cytochrome P450 family 2 subfamily A member 7 pseudogene 1)
- OXA1L (OXA1L mitochondrial inner membrane insertase)
- DDAH2 (DDAH family member 2, ADMA-independent)
- EIF2AK1 (eukaryotic translation initiation factor 2 alpha kinase 1)
- MOG (myelin oligodendrocyte glycoprotein)
- ARHGAP25 (Rho GTPase activating protein 25)
- KNG1 (kininogen 1)
- ARHGAP32 (Rho GTPase activating protein 32)
- LRP10 (LDL receptor related protein 10)
- ARHGAP26 (Rho GTPase activating protein 26)
- TSPAN4 (tetraspanin 4)
- CLDN7 (claudin 7)
- CASP3 (caspase 3)
- PAK6 (p21 (RAC1) activated kinase 6)
- NOSIP (nitric oxide synthase interacting protein)
- TRMT5 (tRNA methyltransferase 5)
- ALX3 (ALX homeobox 3)
- AHSP (alpha hemoglobin stabilizing protein)
- NIPSNAP1 (nipsnap homolog 1)
- EXOSC4 (exosome component 4)
- ABHD17A (abhydrolase domain containing 17A, depalmitoylase)
- ELAVL1 (ELAV like RNA binding protein 1)
- BHLHE40 (basic helix-loop-helix family member e40)
- DDX46 (DEAD-box helicase 46)
- SH3BP5 (SH3 domain binding protein 5)
- NTRK2 (neurotrophic receptor tyrosine kinase 2)
- P2RY13 (purinergic receptor P2Y13)
- CBS (cystathionine beta-synthase)
- DNAH17 (dynein axonemal heavy chain 17)
- DDX3X (DEAD-box helicase 3 X-linked)
- ADSL (adenylosuccinate lyase)
- AP1M2 (adaptor related protein complex 1 subunit mu 2)
- PCLAF (PCNA clamp associated factor)
- CROCC (ciliary rootlet coiled-coil, rootletin)
- HR44
- OXCT1 (3-oxoacid CoA-transferase 1)
- ASMT (acetylserotonin O-methyltransferase)
- PRR15L (proline rich 15 like)
- HOMER3 (homer scaffold protein 3)
- ASGR1 (asialoglycoprotein receptor 1)
- PDE4DIP (phosphodiesterase 4D interacting protein)
- LINC01565 (long independently transcribed non-coding RNA 1565)
- OARD1 (O-acyl-ADP-ribose deacylase 1)
- KDELR2 (KDEL endoplasmic reticulum protein retention receptor 2)
- EHBP1 (EH domain binding protein 1)
- METRN (meteorin, glial cell differentiation regulator)
- EED (embryonic ectoderm development)
- TMCO1 (transmembrane and coiled-coil domains 1)
- DEGS1 (delta 4-desaturase, sphingolipid 1)
- LYRM1 (LYR motif containing 1)
- H3C8 (H3 clustered histone 8)
- DDR1 (discoidin domain receptor tyrosine kinase 1)
- ACTR5 (actin related protein 5)
- GORASP2 (golgi reassembly stacking protein 2)
- ABHD6 (abhydrolase domain containing 6, acylglycerol lipase)
- NRAS (NRAS proto-oncogene, GTPase)
- CBX3 (chromobox 3)
- ARHGAP44 (Rho GTPase activating protein 44)
- ARIH2 (ariadne RBR E3 ubiquitin protein ligase 2)
- CCNB2 (cyclin B2)
- B3GALT1 (beta-1,3-galactosyltransferase 1)
- GPR137 (G protein-coupled receptor 137)
- DKK3 (dickkopf Wnt signaling pathway inhibitor 3)
- AGER (advanced glycosylation end-product specific receptor)
- NUP133 (nucleoporin 133)
- BBIP1 (BBSome interacting protein 1)
- ATP6V0C (ATPase H+ transporting V0 subunit c)
- TFDP1 (transcription factor Dp-1)
- HROB (homologous recombination factor with OB-fold)
- AKT3 (AKT serine/threonine kinase 3)
- AMACR (alpha-methylacyl-CoA racemase)
- GAPDH (glyceraldehyde-3-phosphate dehydrogenase)
- EXOSC10 (exosome component 10)
- CDK5RAP3 (CDK5 regulatory subunit associated protein 3)
- C2CD2 (C2 calcium dependent domain containing 2)
- GRIN1 (glutamate ionotropic receptor NMDA type subunit 1)
- COMMD10 (COMM domain containing 10)
- ACTR2 (actin related protein 2)
- CACNA1G (calcium voltage-gated channel subunit alpha1 G)
- ABL2 (ABL proto-oncogene 2, non-receptor tyrosine kinase)
- FGFR2 (fibroblast growth factor receptor 2)
- IL1A (interleukin 1 alpha)
- RPN1 (ribophorin I)
- APAF1 (apoptotic peptidase activating factor 1)
- CADM4 (cell adhesion molecule 4)
- BPHL (biphenyl hydrolase like)
- JMJD6 (jumonji domain containing 6, arginine demethylase and lysine hydroxylase)
- TRIB1 (tribbles pseudokinase 1)
- GNPDA1 (glucosamine-6-phosphate deaminase 1)
- HOXD11 (homeobox D11)
- COL6A1 (collagen type VI alpha 1 chain)
- CISD1 (CDGSH iron sulfur domain 1)
- TUBB6 (tubulin beta 6 class V)
- RUVBL1 (RuvB like AAA ATPase 1)
- UBE2L6 (ubiquitin conjugating enzyme E2 L6)
- ATP6V1D (ATPase H+ transporting V1 subunit D)
- ALMS1 (ALMS1 centrosome and basal body associated protein)
- AASDHPPT (aminoadipate-semialdehyde dehydrogenase-phosphopantetheinyl transferase)
- GNAZ (G protein subunit alpha z)
- H2AC8 (H2A clustered histone 8)
- HS3ST3A1 (heparan sulfate-glucosamine 3-sulfotransferase 3A1)
- PCM1 (pericentriolar material 1)
- ERAP1 (endoplasmic reticulum aminopeptidase 1)
- NUSAP1 (nucleolar and spindle associated protein 1)
- RFX5 (regulatory factor X5)
- FBXO28 (F-box protein 28)
- L1CAM (L1 cell adhesion molecule)
- DNAJC6 (DnaJ heat shock protein family (Hsp40) member C6)
- DMAC2L (distal membrane arm assembly component 2 like)
- ELF5 (E74 like ETS transcription factor 5)
- CSPG5 (chondroitin sulfate proteoglycan 5)
- ACVR1 (activin A receptor type 1)
